Organism: Rattus norvegicus
Source: Enrichr library DrugMatrix
Set type: genes differentially expressed in rat or human cells and tissues after a compound
Resource: https://ntp.niehs.nih.gov/drugmatrix/

Up-regulated or higher (300):
Rsl1d1, Rps3a, Retsat, Osbpl9, Tmem256, Slco1a1, Pdcd6ip, Cavin3, Grpel1, Tsku, Slc38a2, Hadhb, G6pc1, G0s2, Ppcs, Txndc12, Adra2b, Nifk, Rab29, Acadl, Rpl35a, Trak2, Wdr12, Eif4a1, Acbd6,
Ran, Psma2, Cfap20, Suclg1, Clec4f, Ftcd, Btf3, C5h1orf50, Cept1, Cops4, Enpp2, Cmpk1, Rab11a, Psma6, Zfp354a, Psmd12, Cbr4, Guk1, Cyp2e1, Mpc1, Atp6v1h, Nit2, Uqcc2, Igfbp2, Rbis,
Gk, Cnppd1, Rpsa, Baat, Yrdc, Clpx, Hikeshi, Pmpca, Hacl1, RGD1561181, Nudt4, Atf3, Eif2s1, Ttn, Med21, Gabarap, Serpina3m, Glrx3, Psmb7, Ehhadh, Sult1e1, Tmem147, Atp6v1f, Timm10, Acaa2,
Etf1, Bola1, Ndufa3, Cct2, Akr1c14, Cpt2, Fabp7, Gnpnat1, Mrps7, C1qa, Pold4, Asgr2, Uba2, Mrps33, Acaa1b, Mrps23, Cdo1, Wfdc2, Tmed7, Tmem14c, Uqcrc2, Lyz2, Acads, C2, Urod,
Selenof, Retreg1, Itpa, Use1, Dram2, Auh, Tbce, Ttc1, Rhoa, Ldhal1, Tyrobp, Nrbp2, As3mt, Rps20, Tat, Fmo5, Cxcl1, Cdc50a, Psmb4, C1h11orf58, Tmem223, UGT1A6, Mfsd2a, Mrps31, Pnpt1,
Cyp3a18, Pnpla2, Prps1, Cisd1, Prdx4, Btg2, Tm9sf2, Pigu, Marchf6, Txn1, Actl6a, Sdf2l1, Pex11a, Erlin1, Amacr, Pef1, Azgp1, Mrpl53, Sds, Rab5if, Rps15, Arl4a, Sar1b, Mrpl9, C18h18orf32,
Cmbl, Apoc1, Apoa5, Degs1, Jagn1, Hspa8, Cd302, Nap1l4, Usp3, Rbks, Timm8a1, Dnajc15, Ccdc86, Cyp2c6, Acsl4, Pxmp4, Tpd52l2, Acadvl, Psma5, Atp6v1c1, Rbp1, Ndufb8, Eif2s2, Msrb1, Ltap1,
Eef1b2, Ugt2b15, Decr1, Isca2, Hadh, Cyp2a2, Mrpl15, Klf9, Tmem208, Cstb, Hspe1, Polg2, Vnn1, Cul3, Pop5, Ubl3, Ube2b, Hsd17b10, Nek7, Enc1, Pbld1, Uso1, Ifrd1, Fmo3, Rps10,
Cdh17, Rpp14, Eif5, Dus1l, Selenoh, Tfam, Psme1, Serpina10, Fbp1, Fabp1, Cpt1a, Rab17, Nfe2l2, Ctsl, Mat2b, Ntmt1, S100a4, Brk1, Lamtor2, Selenop, Vmp1, Tmem205, Emc3, Sorbs1, Pdcd2,
Ndfip1, Ranbp9, Pfdn1, Mcrip2, Ppa1, Psmb3, Usp18, Mtss1, Insig2, Hspb8, Sqor, Herpud1, Cd74, Zfand6, Cyp3a23-3a1, Serpina3c, Mrpl32, Tmt1a, Tprg1l, Ephx2, Slc22a1, Lcat, Psmd6, Ahcy, Mgmt,
Rps17, RT1-Da, Kgd4, Adtrp, Tnfrsf12a, Lmbrd1, Map2k5, Dpyd, Spag9, Cidea, Baz1a, Washc3, Tcp1, Churc1, Ccl6, Ldha, Psmc2, Fcgrt, Pgcka1, Atp5mc2, Rcl1, Bnip3l, Dnaja2, RGD1563521, Papolb,
Sult2a1, Napa, Pfdn5, Txndc15, Ppie, LOC679725, Cox7b, Chka, Atp6v0b, Mrpl16, Tbca, Dstn, Oas1k, Immt, Glyatl2, Lamp2, Tgoln2, F5, Gnmt, Nop9, Emc2, Rpl32, Slc25a25, C1qc, Nedd8

Down-regulated or lower (300):
Lipc Atp5po Hsd17b2 Hrg C3 Snx3 Rrp7a Mtarc1 Uqcrh Dhrs1 Atp5mc3 HSD3B Park7 Oxa1l Pgap6 Perp Aadac Reep6 Rpl6 Cpn1 Hao2 Dusp2 Atp5mc1 Tram1 Slc22a18
Gstm1 Gsta3 C4bpb Cyb5a Mrfap1 Abat Tln2 Lman1 Ddx6 Fahd2a Slc22a7 Stt3b Fmo1 Pgrmc1 Haao Gjb1 Gsta2 Bsg Prelid1 Mvd Pah Scp2 Bkgd Slc38a3 Sumo3 Cops9
Hp Ctsc Phb2 Dio1 Cxxc5 Cpb2 Wbp1l Bckdhb Esd Mvk Apoa2 Slc39a8 Cideb Gstt3 Cth Fth1 Psme2 Cd14 Arhgef19 Rida Ptgr1 Proc Hmgcs1 Asic3 Cyp51
Osgin1 Sparc Cdh1 Lhpp Alb Enpp1 Ndufb11 Kynu Tst Mbl1 Csrp1 Pyroxd2 Pon1 Rab38 Lsr Pklr Nrep A2m Pemt Acsl3 Serp1 Echdc1 Fads2 Etfb Plpp3
Tsc22d1 Pdia5 Adi1 Oaf Cyp4f6 Spcs3 Orm1 Mtch2 Nt5e Dynll1 Agxt2 Abcb11 Ethe1 Glul Srsf5 Shfl Dhtkd1 Enpp3 Cyp7a1 Pkig Avpr1a Tcea3 Dmgdh Micos10 LOC685548
Popdc2 Cp C13h1orf115 Rdh7 Mif Rps6 Psmg1 Upb1 Pdia3 Zfp36l1 Kcna2 Dpys Tmem97 Plbd1 Itih3 Mgst1 Stac3 Hoga1 Ppdpf Nsdhl Ccdc47 Bcap31 Ca5a Acss2 Ndufb10
Nlgn2 Hpn Cyp2f4 Acly Mpst Cyp2c11 Slc10a1 Myh9 Srd5a1 Ang Rcbtb2 Calm2 Gamt Csad C9 Comt Idi1 Ephx1 P4hb Pigr Gars1 Slc37a4 Rps8 Apoe Cfl1
Prlr Alad Vtn Fads1 Dcxr Fasn Furin Tent2 Stard10 Aox1 Rps11 Cdc42 Itih4 Anpep Erp29 Rarres2 Khk Macrod1 Adipor2 F10 Dynlt3 Phpt1 Rnase4 Serping1 Rdh11
Pgk1 Nomo1 Col18a1 Abtb2 Mgat4b Gne Serpind1 Hspa5 Copz1 Cyp1a2 Glod5 Gstp1 Otc Nnt Sec11a Havcr1 Icam1 Prodh1 Akr1d1 Vdac2 Atp5f1a Ca3 St3gal6 Nipsnap1 RGD1565157
Gc Gldc Ndufb5 Slco2b1 Plaat3 Mpnd Eef2 Inpp5b Abcc6 Arap1 Sdhb Fetub Kank1 Ctdsp1 Apoa1 Rpl39 Vps51 Tmem176a Tacr1 Ebp Rps19 Rtl8a Akr1a1 Pmvk Smpd1
Tmed9 Samm50 Tubb4b Pnp Sod1 Nptxr Lrp1 Ola1 Xylb Slc2a2 Mrps5 Fgb Msmo1 Gbe1 Gucy1b2 Tpt1 Tgm2 Dab2ip RGD1564906 Ppp1r3c Acy1 Adh1c Wbp2 Ip6k1 Hsbp1
Snw1 Hnrnpm Manf Rmnd5a Ndufb7 Pgam1 Dgat2 Tnfrsf9 Fdft1 Dnajc3 Ddc Cyp2c22 Mxd4 Carhsp1 Bri3 Shmt2 Plg Pts Vkorc1 Hnrnpk Tmem150a Taldo1 Pabir1 Spp2

Set: Naloxone-76 mg/kg in Saline-Rat-Liver-3d
